# LJP007 HT29 24H-BS-181-10

Organism: Homo sapiens
Source: Enrichr library LINCS L1000 Chem Pert
Set type: genes differentially expressed after treatment with a drug or compound
Resource: https://clue.io/

Up-regulated or higher (72):
- PEG10 (paternally expressed 10)
- ISG20 (interferon stimulated exonuclease gene 20)
- WIPI1 (WD repeat domain, phosphoinositide interacting 1)
- NUPR1 (nuclear protein 1, transcriptional regulator)
- PHGDH (phosphoglycerate dehydrogenase)
- DUSP5 (dual specificity phosphatase 5)
- NDRG1 (N-myc downstream regulated 1)
- SEL1L3 (SEL1L family member 3)
- HERPUD1 (homocysteine inducible ER protein with ubiquitin like domain 1)
- FBN2 (fibrillin 2)
- DAB2 (DAB adaptor protein 2)
- AXIN1 (axin 1)
- DNAJB9 (DnaJ heat shock protein family (Hsp40) member B9)
- PSPH (phosphoserine phosphatase)
- TPBG (trophoblast glycoprotein)
- CTSH (cathepsin H)
- BZW2 (basic leucine zipper and W2 domains 2)
- UBE2J1 (ubiquitin conjugating enzyme E2 J1)
- GLRX (glutaredoxin)
- CLIC4 (CLIC family member 4)
- FBLN1 (fibulin 1)
- MVP (major vault protein)
- EZR (ezrin)
- CPM (carboxypeptidase M)
- CKAP4 (cytoskeleton associated protein 4)
- VAT1 (vesicle amine transport 1)
- CD52 (CD52 molecule)
- MAPKAPK5 (MAPK activated protein kinase 5)
- FKBP11 (FKBP prolyl isomerase 11)
- PLIN2 (perilipin 2)
- IGLV2-23 (immunoglobulin lambda variable 2-23)
- SCD (stearoyl-CoA desaturase)
- IGLJ3 (immunoglobulin lambda joining 3)
- SULT1C2 (sulfotransferase family 1C member 2)
- TPD52 (tumor protein D52)
- LY96 (lymphocyte antigen 96)
- CFD (complement factor D)
- GDF15 (growth differentiation factor 15)
- GOLGA8A (golgin A8 family member A)
- FGG (fibrinogen gamma chain)
- CRIP1 (cysteine rich protein 1)
- NUCB2 (nucleobindin 2)
- UFM1 (ubiquitin fold modifier 1)
- RARRES1 (retinoic acid receptor responder 1)
- AKAP1 (A-kinase anchoring protein 1)
- NEU1 (neuraminidase 1)
- KRT19 (keratin 19)
- MMP7 (matrix metallopeptidase 7)
- COL4A5 (collagen type IV alpha 5 chain)
- SELENOP (selenoprotein P)
- AOC1 (amine oxidase copper containing 1)
- ATF4 (activating transcription factor 4)
- IGKV4-1 (immunoglobulin kappa variable 4-1)
- MAFF (MAF bZIP transcription factor F)
- PTCH1 (patched 1)
- IGKC (immunoglobulin kappa constant)
- JCHAIN (joining chain of multimeric IgA and IgM)
- PENK (proenkephalin)
- HMOX1 (heme oxygenase 1)
- KCNN4 (potassium calcium-activated channel subfamily N member 4)
- SQSTM1 (sequestosome 1)
- ZFP36L1 (ZFP36 like 1 zinc finger CCCH-type)
- MUC5B (mucin 5B, oligomeric mucus/gel-forming)
- POU2AF1 (POU class 2 homeobox associating factor 1)
- FTH1 (ferritin heavy chain 1)
- DUSP1 (dual specificity phosphatase 1)
- DST (dystonin)
- APOD (apolipoprotein D)
- IGHM (immunoglobulin heavy constant mu)
- TGFBI (transforming growth factor beta induced)
- CXCL13 (C-X-C motif chemokine ligand 13)
- IGKV1-5 (immunoglobulin kappa variable 1-5)

Down-regulated or lower (32):
- COL1A2 (collagen type I alpha 2 chain)
- CD93 (CD93 molecule)
- FRY (FRY microtubule binding protein)
- DLC1 (DLC1 Rho GTPase activating protein)
- C6orf62 (chromosome 6 open reading frame 62)
- HOPX (HOP homeobox)
- GALNT3 (polypeptide N-acetylgalactosaminyltransferase 3)
- RGS5 (regulator of G protein signaling 5)
- CDC45 (cell division cycle 45)
- GSTA1 (glutathione S-transferase alpha 1)
- SCG2 (secretogranin II)
- AGPAT5 (1-acylglycerol-3-phosphate O-acyltransferase 5)
- CARHSP1 (calcium regulated heat stable protein 1)
- RAD23B (RAD23 nucleotide excision repair protein B)
- MPO (myeloperoxidase)
- AREG (amphiregulin)
- RPIA (ribose 5-phosphate isomerase A)
- POU4F1 (POU class 4 homeobox 1)
- GINS2 (GINS complex subunit 2)
- XPO7 (exportin 7)
- AP2B1 (adaptor related protein complex 2 subunit beta 1)
- PRMT1 (protein arginine methyltransferase 1)
- MTHFD1 (methylenetetrahydrofolate dehydrogenase, cyclohydrolase and formyltetrahydrofolate synthetase 1)
- SORL1 (sortilin related receptor 1)
- EFNB2 (ephrin B2)
- ANP32A (acidic nuclear phosphoprotein 32 family member A)
- TYRP1 (tyrosinase related protein 1)
- CYP4F3 (cytochrome P450 family 4 subfamily F member 3)
- RCC1 (regulator of chromosome condensation 1)
- PAICS (phosphoribosylaminoimidazole carboxylase and phosphoribosylaminoimidazolesuccinocarboxamide synthase)
- PXMP2 (peroxisomal membrane protein 2)
- CENPU (centromere protein U)
